Gene list: TRPM5 knockdown 96h HCC515
Species: Homo sapiens
Database: Enrichr library L1000 Kinase and GPCR Perturbations
Set type: genes differentially expressed after knockdown, knockout, mutation or overexpression of the named gene
Resource: https://clue.io/

Up-regulated or higher (300):
ZFP64, TP53I11, MAIP1, CEBPD, SCN2B, BARX1, CRHR1, TUBBP5, TRGV5, SH3BP1, KIR2DS5, PIKFYVE, LMTK2, PPP2CB, CLIC4, MSH3, SLC3A2, PDCD1, YTHDC1, CDH13, LRRC36, PRM2, HLA-DMA, SAMD9, WIZ,
ACVRL1, ZMAT5, PKNOX2, IL27RA, ANKMY1, GEMIN7, LOC100130741, SYNJ1, ZFTRAF1, GTF3C4, AP5Z1, SLC6A2, YARS2, RAB3GAP2, SFSWAP, HLA-G, ARID1A, GDNF, PDGFRB, CREBZF, FBXL8, EDN2, FNTA, PJA1, KCNIP2,
UNC5B, DOCK6, STAMBP, FOSB, ZFX, EIF5A, LOC220077, CDX1, GVINP1, LEFTY2, MGAT3, GPR161, TNFRSF13B, KLF17P1, CA5B, CA5A, FUT7, AFF4, DSTNP2, RRAS, IKZF4, DHRS12, SOCS7, FCGR1A, AP1M2,
THBS2, ATXN3, RIN3, PPIEL, ZNF221, BPY2, MYEF2, RXFP3, WNT6, NRDE2, PLEKHJ1, SIGLEC9, ACVR2B, KIR2DL2, PPARA, JAK3, NXPH4, CELF3, MINK1, PSD4, BCL2, UBE2L6, TTC22, IRF2BP1, UMPS,
RNF5, GTF3C2, POLR2E, COASY, HTR1D, EVPL, ZNF154, CCNB1IP1, PRKACA, NFE2L2, FDFT1, NOCT, USP9X, ZC3H14, MED25, LTBP2, ADAM20, GPR68, NRP2, EIF2B4, MZF1, PPARG, WWC1, GNL3L, CHRD,
BCAR3, POTEKP, IFT38, ENSA, CTIF, CDC34, SPATA1, BRME1, ZNF197, ATP12A, EIF4G2, TOR3A, RFPL2, H2AC18, PSKH1, SLC25A10, C10orf95, HS6ST1, PRM1, AMELY, IL18BP, LOC100129361, ZNF710, PML, FOXB1,
HDAC6, NANS, PFKFB2, SLCO3A1, AVPR1B, DNAAF1, MUC3B, CCR8, RUNX2, AVPR2, POLRMT, UBFD1, KCNA4, SIX5, FOXL1, LINC03124, CMKLR2, PPIAL4A, NCOA2, PDE9A, TNXB, RARG, ALDH3A1, LOC100131532, SLC8B1,
FH, PDE4C, CASP1, FLJ20712, SPATA2, PRDM12, SNRPB2, KRT83, TCP10L, TUBA3C, MYL7, GPAA1, PVT1, CALCOCO1, JAK2, AAMDC, NTN1, MUSK, SLC25A40, TRIM15, LOC100287590, NPM1, CD52, INSL5, SLC12A6,
TRAPPC9, GAL3ST4, GLP2R, ADAM2, TRIM3, AKAP9, BMP8A, ARNT, CD2AP, MAP2K7, EGLN3, SLC12A4, SPTBN5, ANKFY1, PAOX, MRPS14, PTPN21, HNRNPK, PDAP1, TTLL4, TTC39A, DNAJA2, TLX1, MOS, SLC3A1,
ASF1A, PDK2, VTN, RBBP9, ZNF671, GREB1L, CPT1A, LPCAT4, ARF1, PTGDR, ZNF613, GPR137, MTMR12, GRIN2A, KIAA0509, DCLK2, N4BP2L1, UBXN6, ZBTB22, ATF7, CAPN10, CNNM1, PCCB, ITPK1, MAPK1IP1L,
SPACA1, ARHGAP1, P2RX3, ZNRF4, KREMEN2, MYCN, TBX5, SLC8A1, PERP, EPAS1, S1PR2, SPACA9, DNTTIP2, AGPAT3, TSPAN32, XAB2, PEX3, SRD5A1, MUM1, NEURL1, RNPS1, FLJ13224, MORF4L1, APBA1, KDM2A,
TP53, HNF4A, NRIP2, PLCH2, LZTS1, AP1B1, G6PC2, FOXN1, GPR12, KANSL3, INTS11, SIGMAR1, ACP1, MAPRE3, OR3A2, NUDT7, DIPK2B, DEF6, SYNGR3, CCKAR, IREB2, KRT38, ILF3, SMARCA4, COX7A1

Down-regulated or lower (300):
AATF ABCA4 ABCC10 ACTG1 ACTR8 ADAMTSL4 ADGRG6 AGGF1 AKAP3 AMOT ANAPC1 ANKRD26 AP3S1 ARHGAP33 ARHGEF6 ARK2N ARL3 ASIC3 ATG5 AUNIP AVPR1A AZU1 B3GNT2 BCL2L11 BEGAIN
BMP4 BMX BORA BRCA1 BTBD7 C14ORF56 C1orf105 CAD CAMK2B CAPN6 CCAR2 CCNT2 CD33 CD37 CD6 CDC25A CDK4 CDK5 CDK7 CEBPB CHRNB1 CHRND CHST11 CLDN14 CMA1
COMMD4 CRYZ CSRP1 CSTA CTLA4 CTSD CXCL5 DBNDD1 DDAH1 DDX1 DDX47 DENND6B DGAT1 DHX29 DICER1 DNA2 DNAJB14 DNAJC8 DNMT1 DPH2 DPY19L1P1 DUSP13B DUSP14 EDEM2 EDRF1
EFCAB14 EIF2B1 ELANE ELF2 ENDOD1 EPOR ERCC6L ERP29 EXO5 EXTL1 FAABTP FANCL FBXO22 FBXO9 FHL2 FIRRM GCHFR GGA3 GLI2 GLRX GLUD2 GNS GPATCH4 GPKOW GPR137B
GPR63 GPR75 GRN GRPEL1 GSTCD GTF2A2 GTF2H2B HACD3 HK2 HMGB1 ICMT IER3 IL11 IL17A INE1 INPP5B INTS15 INTS7 IST1 ITGA9 ITSN1 IVD JAK1 KBTBD4 KCND1
KDM4A KDM4B KDM5B KDM7A KIAA0408 KIR2DS4 KNTC1 KRT18 KRT37 KRT7 LAMA3 LAPTM5 LDLRAP1 LIPG LOC100294145 LOC282997 LOC441601 LRP1B LRRC1 LRRC8E LSM3 LYZ MAK16 MANBA MAP3K4
MASP1 MCM3 MICU1 MIER2 MLLT1 MRPS16 MSRB1 MUC8 MYH6 MYNN MYO10 NET1 NKX2-5 NLGN1 NOP14 NOP16 NPBWR2 NPFF NPTX2 NRF1 NRIP3 NRXN3 NT5DC3 NUDT1 NUDT13
NUP54 NUP58 NXT2 OBSCN OCM2 ODAD2 PAPPA PCDHA6 PCMT1 PCNX1 PDCD11 PDGFB PDLIM4 PDS5A PES1 PGAM1 PGAM2 PHF20L1 PIAS2 PKD1P1 PLEKHG6 PLOD2 POLR1HASP POLR2I POP1
PPIA PPIH PRDX3 PRKAG2 PSMD2 PTDSS1 PTPN9 PXN RAB40AL RAD50 RAD51 RANBP6 RAP1GDS1 REEP5 RELA RFWD3 RGCC RGN RGP1 RND3 RNF170 RNF185 RPL10L RPL23A RPLP0
RPS14 RPS20 RPS23 RPS27 RPS6 RRP12 RRP8 RUFY3 SACS SAP18 SCN1B SDHB SEC22B SELENBP1 SIK3 SIRT4 SLC15A1 SLC25A13 SLC35D1 SLC5A4 SLC5A6 SMC1A SMCHD1 SMTN SNX1
SPHK1 SPP2 SPPL2B SRSF10 ST8SIA5 STAG2 TACR3 TBC1D9 TBX1 THEMIS2 TLE5 TMEM151B TMEM185B TMEM53 TNFRSF1A TNFRSF1B TOB2 TPCN1 TPT1 TRAPPC14 TSC2 TUBB1 TUSC3 TXNRD1 UBE2A
UBE2D4 UBE2G1 UBP1 UGCG UNKL USO1 USP7 UTP18 VIM WNK1 XPA XRCC6 XYLT2 ZBTB39 ZFC3H1 ZHX3 ZNF257 ZNF274 ZNF318 ZNF35 ZNF512B ZNF562 ZNF586 ZNF669 ZNF804A
